Organism: Homo sapiens
Source: Enrichr library LINCS L1000 Chem Pert
Set type: genes differentially expressed after treatment with a drug or compound
Resource: https://clue.io/

Up-regulated or higher (62):
ABHD2, ABHD6, ACAN, ACAP1, ADH5, AKT3, AQP8, ARID3B, ASIC2, ASPHD1, ASPN, ATP13A1, ATP2B2, ATP5F1E, BSPRY, C5, CAPN1, CASP6, CCL25, CDC14A, CEBPB, CENPC, CEP83, CRISP1, CRTAP,
CSTF1, CUL9, DICER1, DMTF1, DVL1, EML3, FAM13B, FNBP1, FOXJ2, GAPDH, HNRNPH2, HSP90B1, HSPH1, IGHM, IL17RC, JPT2, KAT6A, KNG1, MAP2K5, MAPRE3, MCM3, MELK, NPAS1, NREP, PHGDH,
PKP3, POP4, PPIL2, PSMD4, PTGDR, RITA1, SPACA9, STIMATE, TADA3, TGM3, UBE2L6, ZNF586

Down-regulated or lower (64):
- ATAD2 (ATPase family AAA domain containing 2)
- NRAS (NRAS proto-oncogene, GTPase)
- BBS4 (Bardet-Biedl syndrome 4)
- AKAP8L (A-kinase anchoring protein 8 like)
- AMD1 (adenosylmethionine decarboxylase 1)
- GADD45B (growth arrest and DNA damage inducible beta)
- HBB (hemoglobin subunit beta)
- APOE (apolipoprotein E)
- LRRC41 (leucine rich repeat containing 41)
- TANC2 (tetratricopeptide repeat, ankyrin repeat and coiled-coil containing 2)
- ALOX12B (arachidonate 12-lipoxygenase, 12R type)
- IKBKE (inhibitor of nuclear factor kappa B kinase subunit epsilon)
- HFE (homeostatic iron regulator)
- DNAH6 (dynein axonemal heavy chain 6)
- ARHGAP33 (Rho GTPase activating protein 33)
- ATF1 (activating transcription factor 1)
- CARMIL1 (capping protein regulator and myosin 1 linker 1)
- GMNN (geminin DNA replication inhibitor)
- ASTN1 (astrotactin 1)
- OGT (O-linked N-acetylglucosamine (GlcNAc) transferase)
- ADCK2 (aarF domain containing kinase 2)
- CDKL3 (cyclin dependent kinase like 3)
- ECEL1 (endothelin converting enzyme like 1)
- ETNK1 (ethanolamine kinase 1)
- HNRNPH3 (heterogeneous nuclear ribonucleoprotein H3)
- EPB41L2 (erythrocyte membrane protein band 4.1 like 2)
- NENF (neudesin neurotrophic factor)
- GABRG2 (gamma-aminobutyric acid type A receptor subunit gamma2)
- PTPRC (protein tyrosine phosphatase receptor type C)
- C7 (complement C7)
- SH3BP5 (SH3 domain binding protein 5)
- LILRB3 (leukocyte immunoglobulin like receptor B3)
- ITGA2 (integrin subunit alpha 2)
- TRAM2 (translocation associated membrane protein 2)
- NUBP2 (NUBP iron-sulfur cluster assembly factor 2, cytosolic)
- KIAA0753 (KIAA0753)
- NT5DC2 (5'-nucleotidase domain containing 2)
- HDGFL3 (HDGF like 3)
- H2AC4 (H2A clustered histone 4)
- CASK (calcium/calmodulin dependent serine protein kinase)
- PROS1 (protein S)
- PSMG1 (proteasome assembly chaperone 1)
- FOLH1 (folate hydrolase 1)
- GUCY1A2 (guanylate cyclase 1 soluble subunit alpha 2)
- GPX7 (glutathione peroxidase 7)
- ASAP2 (ArfGAP with SH3 domain, ankyrin repeat and PH domain 2)
- CDKN2D (cyclin dependent kinase inhibitor 2D)
- ATP6V1D (ATPase H+ transporting V1 subunit D)
- DR1 (down-regulator of transcription 1)
- HTR5A (5-hydroxytryptamine receptor 5A)
- ACOX1 (acyl-CoA oxidase 1)
- CEBPD (CCAAT enhancer binding protein delta)
- GRN (granulin precursor)
- ZNF862 (zinc finger protein 862)
- NR1H2 (nuclear receptor subfamily 1 group H member 2)
- CCL8 (C-C motif chemokine ligand 8)
- TM9SF1 (transmembrane 9 superfamily member 1)
- ANO10 (anoctamin 10)
- CDK10 (cyclin dependent kinase 10)
- OGFRL1 (opioid growth factor receptor like 1)
- CYP51A1 (cytochrome P450 family 51 subfamily A member 1)
- DLEC1 (DLEC1 cilia and flagella associated protein)
- APC2 (APC regulator of Wnt signaling pathway 2)
- CLEC5A (C-type lectin domain containing 5A)

Gene set: CPC002 PC3 24H-geldanamycin-10.0
